# AE-21-BF25_10uM

Organism: Homo sapiens
Source: Harmonizome dataset NIBR DRUG-seq U2OS MoA Box Gene Expression Profiles
Set type: drug perturbation
Association: gene-drug perturbation associations by differential expression of gene following drug perturbation
Measurement: gene expression by RNA-seq

Dose=10uM, (2S)-2-amino-4-phosphonobutanoic acid, mgluR8 Agonists;mgluR4 Agonists targeting GRM4, GRM8 (Novartis, 179394)

Increased expression (43):
TIMM8B VAPA RPL36A-HNRNPH2 C19orf33 RPL18A MYL2 KRT18 UBB GUK1 MYL6 KRT17 HDAC5 TNNI3 RPS15 NAA10 APRT VRK1 CRYAB MRPL13 MFGE8 VPS28 ATP6V0B LMNA MZT2B RPL28
RPS16 CDC20 TUBB RPS3 TIMM17B PTP4A3 PSMC3 NDUFB7 HSPB1 C12orf57 RPLP2 C1orf198 RPS25 SELENOM EDF1 LSM7 PHPT1 SAA2

Decreased expression (10):
- YBX3 (Y-box binding protein 3)
- PTGES3 (prostaglandin E synthase 3)
- ANKRD9 (ankyrin repeat domain 9)
- HSPB8 (heat shock protein family B (small) member 8)
- COX7A2L (cytochrome c oxidase subunit 7A2 like)
- MTMR9 (myotubularin related protein 9)
- URI1 (URI1 prefoldin like chaperone)
- RAB5IF (RAB5 interacting factor)
- MSH6 (mutS homolog 6)
- PRDX3 (peroxiredoxin 3)

Link: https://pubchem.ncbi.nlm.nih.gov/compound/179394
